Set: BRD-K13641963
Species: Homo sapiens
Database: Harmonizome dataset LINCS L1000 CMAP Chemical Perturbation Consensus Signatures
Set type: small molecule perturbation
Association: gene-small molecule associations by differential expression of gene following small molecule perturbation
Measurement: gene expression by L1000 assay

Increased expression (50):
- RAC2 (Rac family small GTPase 2)
- TNIP1 (TNFAIP3 interacting protein 1)
- CCND2 (cyclin D2)
- DESI1 (desumoylating isopeptidase 1)
- ATF6 (activating transcription factor 6)
- ST8SIA1 (ST8 alpha-N-acetyl-neuraminide alpha-2,8-sialyltransferase 1)
- MMP12 (matrix metallopeptidase 12)
- NFE2 (nuclear factor, erythroid 2)
- HK2 (hexokinase 2)
- IL15RA (interleukin 15 receptor subunit alpha)
- PIM2 (Pim-2 proto-oncogene, serine/threonine kinase)
- HSPA13 (heat shock protein family A (Hsp70) member 13)
- PIP5K1B (phosphatidylinositol-4-phosphate 5-kinase type 1 beta)
- GBP2 (guanylate binding protein 2)
- GFPT1 (glutamine--fructose-6-phosphate transaminase 1)
- COTL1 (coactosin like F-actin binding protein 1)
- CACNB2 (calcium voltage-gated channel auxiliary subunit beta 2)
- CKAP4 (cytoskeleton associated protein 4)
- GDNF (glial cell derived neurotrophic factor)
- RPL26 (ribosomal protein L26)
- TRO (trophinin)
- POU2AF1 (POU class 2 homeobox associating factor 1)
- EIF4EBP1 (eukaryotic translation initiation factor 4E binding protein 1)
- RB1 (RB transcriptional corepressor 1)
- MRPS16 (mitochondrial ribosomal protein S16)
- PTPN11 (protein tyrosine phosphatase non-receptor type 11)
- NFKBIE (NFKB inhibitor epsilon)
- CHRDL1 (chordin like 1)
- AHCYL1 (adenosylhomocysteinase like 1)
- CHST11 (carbohydrate sulfotransferase 11)
- ZNF133 (zinc finger protein 133)
- ZNF334 (zinc finger protein 334)
- SSR4 (signal sequence receptor subunit 4)
- BEX4 (brain expressed X-linked 4)
- RFX1 (regulatory factor X1)
- CD38 (CD38 molecule)
- ARMCX2 (armadillo repeat containing X-linked 2)
- TMEM156 (transmembrane protein 156)
- MGLL (monoglyceride lipase)
- PGAP1 (post-GPI attachment to proteins inositol deacylase 1)
- LIPF (lipase F, gastric type)
- TALDO1 (transaldolase 1)
- RHD (Rh blood group D antigen)
- CTBS (chitobiase)
- MREG (melanoregulin)
- SSBP2 (single stranded DNA binding protein 2)
- SHMT2 (serine hydroxymethyltransferase 2)
- ISCU (iron-sulfur cluster assembly enzyme)
- DDX25 (DEAD-box helicase 25)
- ATP13A3 (ATPase 13A3)

Decreased expression (44):
TNFRSF21, PROS1, KIT, CASP2, DUSP13B, GP6, CASQ1, PRUNE1, BAHCC1, CPB1, ACTN2, MYL3, GARRE1, SMPX, MAP3K1, CPPED1, TRPV5, APOBEC2, MYD88, CBR3, TLR4, TPM3, ANXA9, ZNF117, TIMM22,
NT5DC3, DNAJC22, MYL2, CCL15, GNG11, NUSAP1, CSRP3, ANKRD2, ATP2A1, MTCL1, PDP1, HSD17B14, TRIM32, UPK2, PRC1, AUTS2, GPATCH3, HMGN3, EGLN2
